Gene list: LJP005 HT29 24H-foretinib-3.33
Species: Homo sapiens
Database: Enrichr library LINCS L1000 Chem Pert
Set type: genes differentially expressed after treatment with a drug or compound
Resource: https://clue.io/

Up-regulated or higher (145):
AAMDC ABCG1 ACSF2 ADAMTS1 ALDOC AMACR ANK3 ANKRD10 ANXA4 ARL6IP5 ARMCX1 ARMCX2 ARMCX3 ARMCX6 ATP9A BAZ2B BCL6 BEX4 BNIP3L BTN3A2 C1RL CCNG1 CCNG2 CD36 CDKN1C
CFB CLIC5 CTSH CYP4B1 DDX17 DDX3Y DEFB1 DIAPH2 DTX4 EFNA1 ERBB2 ERBB3 FGFR2 FKBP1B FLRT3 FNBP1L FOXO4 GLRX GPR137B GRAMD2B GSN GULP1 H2AC25 H2AC6 H2BC5
HBP1 HLA-DQA1 HLA-E HSPA1A IDS IFI27 IFI44L IFI6 IGBP1 INSIG1 IRF7 IRS2 ISG15 ISG20 KLF5 KLHL24 KLHL9 KRT23 LXN LY75 MAF MAGED1 MAGED2 MAOA MEIS3P1
MINDY1 MTSS1 MVP MXI1 MYH11 N4BP2L1 NEU1 NIPSNAP1 NUPR1 ORAI3 PBLD PBXIP1 PCMTD2 PDCD4 PDGFC PHYH PIK3C2B PIK3IP1 PLCB4 PLEKHB1 PROM1 PROS1 PRUNE2 PSMB8 PTPRK
PYCARD QPRT RAB29 RAB40B RAB9A RAP1GAP RARRES1 RETREG1 RHOQ RPS4Y1 RSRP1 SAT1 SEL1L3 SELENBP1 SELENOP SERINC5 SESN1 SH3BGRL SH3YL1 SIDT2 SLC12A2 SLC26A2 SLC44A4 SLC4A4 SOX4
SPINK1 ST6GALNAC2 STXBP1 TFF3 TMC5 TMEM230 TNFSF10 TOX3 TPM2 TPP1 TSC22D3 TSPAN31 TTC3 TUBA1A TXNIP WDR45 WIPI1 WLS YPEL5 ZKSCAN1

Down-regulated or lower (166):
CDC25A, KIF15, MCM7, CDC7, PRPS1, PBK, NEIL3, TOP2A, DPT, TSR1, IL13RA2, DUT, KIF4A, CHEK2, MKI67, CHEK1, KIF18B, CDCA8, NOP16, DNAJC9, BUB1B, CDCA3, NEK2, CDKN3, PHLDA1,
PRIM1, NME1, COL3A1, BRCA1, RFC4, DONSON, TMEM158, TYMS, FOXM1, S100A10, VRK1, RFC5, EXO1, KIF11, AQP3, EGR2, PPIF, EREG, DDX21, HJURP, ASF1B, PA2G4, GINS1, MYBL1, ASPM,
CDC6, DDX56, HMMR, FABP5, DLGAP5, RNASEH2A, TTK, TIPIN, RANBP1, EZH2, TUBG1, AURKB, NIBAN1, AGPAT5, CTNNAL1, PGAM1, GINS2, TK1, BYSL, HPRT1, CAV1, DSCC1, PRC1, BUB1, DDX39A,
NDC1, CDT1, ORC6, HMGB2, CENPN, ENO1, ATAD2, CKS1B, MELK, EIF2S1, MRTO4, IARS1, TACC3, NUSAP1, RRM2, COL1A2, RAD51, ID1, SPDL1, SMC4, CDC45, OIP5, CSE1L, POLD2, MCM10,
SMC2, NOLC1, UPP1, LMNB2, POLE, H2AX, TRIP13, HELLS, MAD2L1, DKK1, YKT6, AURKA, ODC1, IFRD2, CDK1, ESPL1, DBF4, BIRC5, MCM4, NCAPG, CHAC1, GINS3, TPX2, CENPU, MCM5,
ZWINT, RFC2, BOP1, COL15A1, PTTG1, GTSE1, NDC80, MCM6, TMPO, GAL, SUV39H1, LIG1, FOSL1, ANP32E, SHCBP1, PAICS, RAD51AP1, SKP2, DTL, FEN1, GCLM, KIF20A, SRM, POLE2, CCNA2,
KIF23, FXYD5, HNRNPAB, CDC20, NPM3, NCAPG2, MCM2, RFC3, FST, MCM3, CEP55, PPAT, UBE2C, SPC25, PLK1, NUP155
